Set: LJP009 HEPG2 24H-PF-3758309-0.37
Species: Homo sapiens
Database: Enrichr library LINCS L1000 Chem Pert
Set type: genes differentially expressed after treatment with a drug or compound
Resource: https://clue.io/

Up-regulated or higher (65):
ABCB6 ACBD3 AKR1C3 ALDOB C2CD2 CCDC92 CCND1 CDKN1A COL2A1 CST3 CTSA CTSZ EPS8L2 FAM50A FGFR3 FHL1 GBP2 GNS GPR137B H2AC6 H2BC12 H2BC12L H4C8 HSPA1A INPP1
IRS1 ITGA3 ITGA6 KRT18 LDOC1 LRP10 LRRFIP1 LTBP3 MME NNMT NT5E OPTN ORMDL2 PBXIP1 PCK1 PDZK1IP1 PNMA1 PSENEN QPCT RBKS RBP4 RPS27L SERPINA1 SGSH SLC24A3
SOX9 SPATA20 SRC STC1 TBL1X TFE3 TGM2 TNFRSF10B TNFRSF11B TP53I3 TPP1 TRPS1 WNK1 YPEL5 ZMAT3

Down-regulated or lower (113):
- ABCA8 (ATP binding cassette subfamily A member 8)
- ALDH1A3 (aldehyde dehydrogenase 1 family member A3)
- APOD (apolipoprotein D)
- ARHGDIB (Rho GDP dissociation inhibitor beta)
- BGN (biglycan)
- C6orf62 (chromosome 6 open reading frame 62)
- CADM1 (cell adhesion molecule 1)
- CAPN3 (calpain 3)
- CCNA2 (cyclin A2)
- CD24 (CD24 molecule)
- CDC25A (cell division cycle 25A)
- CDCA4 (cell division cycle associated 4)
- CDH1 (cadherin 1)
- CDK1 (cyclin dependent kinase 1)
- CEACAM6 (CEA cell adhesion molecule 6)
- CENPU (centromere protein U)
- CHEK2 (checkpoint kinase 2)
- CILP (cartilage intermediate layer protein)
- COL1A2 (collagen type I alpha 2 chain)
- COL3A1 (collagen type III alpha 1 chain)
- CSTA (cystatin A)
- CTSK (cathepsin K)
- CXCL8 (C-X-C motif chemokine ligand 8)
- DCK (deoxycytidine kinase)
- DCN (decorin)
- DTL (denticleless E3 ubiquitin protein ligase adapter)
- ECM1 (extracellular matrix protein 1)
- EFEMP1 (EGF-like fibulin extracellular matrix protein 1)
- EIF4EBP1 (eukaryotic translation initiation factor 4E binding protein 1)
- ELAVL1 (ELAV like RNA binding protein 1)
- EREG (epiregulin)
- ESRP1 (epithelial splicing regulatory protein 1)
- F3 (coagulation factor III, tissue factor)
- FABP5 (fatty acid binding protein 5)
- FEN1 (flap structure-specific endonuclease 1)
- FST (follistatin)
- FUS (FUS DNA/RNA binding protein)
- GINS1 (GINS complex subunit 1)
- GINS2 (GINS complex subunit 2)
- GPM6B (glycoprotein M6B)
- GPNMB (glycoprotein nmb)
- GRWD1 (glutamate rich WD repeat containing 1)
- GTPBP8 (GTP binding protein 8)
- HBB (hemoglobin subunit beta)
- HMGB2 (high mobility group box 2)
- IGFBP7 (insulin like growth factor binding protein 7)
- KHDRBS3 (KH RNA binding domain containing, signal transduction associated 3)
- KIT (KIT proto-oncogene, receptor tyrosine kinase)
- KRT5 (keratin 5)
- LPAR1 (lysophosphatidic acid receptor 1)
- LRRC17 (leucine rich repeat containing 17)
- LTF (lactotransferrin)
- LUM (lumican)
- MAD2L1 (mitotic arrest deficient 2 like 1)
- MCAM (melanoma cell adhesion molecule)
- MCM2 (minichromosome maintenance complex component 2)
- MCM4 (minichromosome maintenance complex component 4)
- MCM5 (minichromosome maintenance complex component 5)
- MGP (matrix Gla protein)
- MSH6 (mutS homolog 6)
- MYB (MYB proto-oncogene, transcription factor)
- NANOG (Nanog homeobox)
- NREP (neuronal regeneration related protein)
- NTRK2 (neurotrophic receptor tyrosine kinase 2)
- NUDT4 (nudix hydrolase 4)
- PADI2 (peptidyl arginine deiminase 2)
- PAICS (phosphoribosylaminoimidazole carboxylase and phosphoribosylaminoimidazolesuccinocarboxamide synthase)
- PDGFRA (platelet derived growth factor receptor alpha)
- PHGDH (phosphoglycerate dehydrogenase)
- PLP1 (proteolipid protein 1)
- POLE2 (DNA polymerase epsilon 2, accessory subunit)
- PTGER4 (prostaglandin E receptor 4)
- RAB20 (RAB20, member RAS oncogene family)
- RFC3 (replication factor C subunit 3)
- RGS5 (regulator of G protein signaling 5)
- RNF138 (ring finger protein 138)
- RPS6KA5 (ribosomal protein S6 kinase A5)
- RUBCNL (rubicon like autophagy enhancer)
- S100A2 (S100 calcium binding protein A2)
- S100A6 (S100 calcium binding protein A6)
- S100A7 (S100 calcium binding protein A7)
- S100A8 (S100 calcium binding protein A8)
- SERINC5 (serine incorporator 5)
- SERPINB2 (serpin family B member 2)
- SERPINF1 (serpin family F member 1)
- SFN (stratifin)
- SFRP4 (secreted frizzled related protein 4)
- SKP2 (S-phase kinase associated protein 2)
- SLC27A3 (solute carrier family 27 member 3)
- SMC4 (structural maintenance of chromosomes 4)
- SPARC (secreted protein acidic and cysteine rich)
- SPP1 (secreted phosphoprotein 1)
- SPRR1A (small proline rich protein 1A)
- SPRR1B (small proline rich protein 1B)
- SRSF7 (serine and arginine rich splicing factor 7)
- STMN1 (stathmin 1)
- TAGLN (transgelin)
- TCF4 (transcription factor 4)
- TCN1 (transcobalamin 1)
- TFAP2B (transcription factor AP-2 beta)
- TFDP1 (transcription factor Dp-1)
- THBS2 (thrombospondin 2)
- TMPO (thymopoietin)
- TOP2A (DNA topoisomerase II alpha)
- TPSAB1 (tryptase alpha/beta 1)
- TPSB2 (tryptase beta 2)
- TRIP13 (thyroid hormone receptor interactor 13)
- TRMT5 (tRNA methyltransferase 5)
- UBE2C (ubiquitin conjugating enzyme E2 C)
- USP1 (ubiquitin specific peptidase 1)
- VCAN (versican)
- VRK1 (VRK serine/threonine kinase 1)
- XBP1 (X-box binding protein 1)
